# Insoluble Proteins Decreased In Striatum Of 12 Wk R6/2 Mice Vs WT PMID29166617

Organism: Homo sapiens
Source: Enrichr library HDSigDB Human 2021
Set type: gene signatures collected for Huntington's disease research
Resource: https://www.hdinhd.org/

Genes (18):
PGP, CAVIN2, INTS3, CARS1, HDAC2, NEURL1, RAB21, CANX, ROGDI, ROCK2, G6PD, VDAC1, PCF11, FIP1L1, IQSEC3, COIL, PRP4K, BRD2

Study: PMID:29166617
